Set: LJP005 A549 24H-barasertib-1.11
Species: Homo sapiens
Database: Enrichr library LINCS L1000 Chem Pert
Set type: genes differentially expressed after treatment with a drug or compound
Resource: https://clue.io/

Up-regulated or higher (40):
AGR2, ALB, BAX, BEX3, CASP10, CDKN1A, COLEC12, CX3CR1, FAM13A, FAS, FCGBP, FGG, GAGE3, GATA2, HK2, HLA-DQA1, INHBB, JCHAIN, KRT18, MAGEA3, MAGEA6, MMP7, MX2, NEDD9, NELL2,
NINJ1, NKX3-1, ORAI3, ORM1, PAN2, PDCD4, SCNN1A, SESN1, SP140L, SULT1A1, TFF1, TFPI, TNFRSF10B, TP53I3, UGDH

Down-regulated or lower (30):
ANXA1 ANXA3 ASPM CCNB2 CD81 CDC20 CDC25A CENPF CENPU CXCL14 DNASE1L3 FABP7 FGFR3 IGFBP5 IGFBP7 KLK11 LGALS3 MKI67 NFASC NIBAN1 PCLAF POLE2 SERPINA3 SFRP1 SPARCL1
TAGLN TXNDC9 TYRP1 ZBTB18 ZWINT
